Chlorpyrifos 2730 human GSE5023 sample 3571
Homo sapiens, Enrichr library Drug Perturbations from GEO

Study: GSE5023
Set type: genes differentially expressed after treatment with a drug or compound
Resource: http://www.ncbi.nlm.nih.gov/geo/

Up-regulated or higher (359):
ABL1, ACTR10, ADAM9, AHNAK2, AMZ2, ANOS1, ANXA1, ANXA2, ANXA2P2, AP1S2, APEX1, ARHGAP12, ARL8B, ARMCX6, ARPC1A, ATP1B3, ATP5F1A, ATP5F1B, ATP5MJ, ATP5MK, ATP6AP1, ATP6V0E1, ATP6V1B2, AZIN1, BASP1,
BIRC2, BNIP3L, BSCL2, BTBD1, C12orf57, CANX, CCT2, CCT4, CCT7, CD24, CD59, CDIPT, CDO1, CHN1, CIAO2B, CLU, COLEC12, CORO1C, COX6A1, COX6B1, COX6C, COX7A2, COX7B, COX7C, COX8A,
COXFA4, CRYAB, CSTB, CXCL14, CYFIP1, DAZAP2, DBI, DDX1, DDX5, DHX15, DLK1, DNAJA1, DOCK7, DOK5, DSTN, DYNC1I2, DYNC1LI2, DYNLT1, EEF1B2, EEF1G, EIF1, EIF3CL, EIF3D, EIF3L, EIF4H,
ENO1, ENOPH1, EPDR1, EZR, FABP5, FAM107A, FAM177A1, FAU, FEZ1, FTH1, FTL, GABARAPL2, GDI1, GDI2, GHITM, GLIPR2, GMFB, GNAS, GOLGA8B, GPNMB, GPR137B, H2AZ1, H3-3B, HADHB, HERPUD1,
HEXB, HIF1A, HIGD1A, HINT1, HK1, HLA-DMA, HLA-DQA1, HLA-DRA, HLA-DRB1, HLA-DRB5, HMGN3, HNRNPA1P10, HNRNPC, HNRNPF, HSP90AA1, HSP90AB1, HSPB1, HSPE1, HUWE1, ID3, IDI1, IRF2BPL, ITM2C, KARS1, KIFAP3,
LAMP1, LAMTOR5, LAPTM4B, LDHA, LDHB, LGALS1, LGALS3, LPCAT1, LRRN1, LTAP1, MAGED1, MAPK6, MAPRE1, MCUB, MEST, MFSD1, MGST3, MICOS13, MRFAP1, MRPS6, MT-CO1, MT-CO2, MTPN, MYH9, NACA,
NARS1, NDUFA1, NDUFAB1, NDUFB3, NDUFB9, NDUFC2, NDUFS3, NDUFS5, NEDD8, NISCH, NME1, NONO, NOP10, NOP53, NPC2, NR2E1, OAT, OAZ1, OSBPL9, OST4, PANTR1, PAPSS1, PARK7, PDHB, PDIA6,
PDP1, PET100, PFDN5, PFKFB3, PFKM, PFN2, PGAM1, PGRMC1, PHB2, PNN, POLR2B, POLR2G, POLR2J, PPIA, PPP1CC, PPP2CB, PRDX1, PRDX5, PRDX6, PREPL, PROM1, PRPH, PRUNE2, PSAP, PSMA6,
PSMB1, PSMB5, PSMC3, PSMD10, PSMD2, PSMD8, PTTG1IP, PUM1, RAB10, RAB2B, RAB31, RAB5A, RABAC1, RACK1, RAN, RARS1, RBM4, REEP5, RFTN1, RHOA, RNF13, ROBO1, RPL10, RPL11, RPL12,
RPL13, RPL13A, RPL13AP6, RPL14, RPL15, RPL17, RPL18, RPL18AP3, RPL19, RPL22, RPL23, RPL23A, RPL24, RPL27, RPL27A, RPL29, RPL3, RPL32, RPL34, RPL35, RPL35A, RPL36A, RPL37, RPL37A, RPL4,
RPL41, RPL5, RPL6, RPL7A, RPL7L1, RPL8, RPL9, RPLP0, RPLP1, RPN1, RPS12, RPS13, RPS14P3, RPS15, RPS15A, RPS17, RPS18, RPS2, RPS20, RPS23, RPS24, RPS25, RPS26, RPS28, RPS29,
RPS3, RPS3A, RPS4X, RPS6, RPS7, RPS8, RPSA, RRAGD, RTL8C, S100A10, SAT1, SBDS, SCP2, SCRG1, SCRN1, SEC11A, SEC24B, SEC61B, SEC61G, SELENOK, SELENOS, SELENOT, SELENOW, SEM1, SERPINE2,
SFRP4, SGCE, SGK1, SH3BGRL, SLC1A3, SLC25A18, SLC25A3, SLC25A6, SLC47A2, SLC5A3, SLIRP, SMIM26, SNHG6, SNRPD2, SOD1, SPARCL1, SPCS2P4, SPIRE1, SRI, SRP14, SRP9, ST13, STARD7, STT3A, SUMO2,
SYNM, TCEAL3, TFRC, TIMMDC1, TMBIM6, TMEM258, TMEM41B, TMEM9B, TMSB10, TOMM20, TOMM7, TRAM1, TRMT112, TUBA1C, TUBB, TUBB2A, TUBB6, TXNRD1, UBA52, UBC, UBE2E1, UBL3, UBL5, UGP2, UQCRQ,
WDR45B, WDR83OS, XPOT, YBX1, YWHAG, YWHAQ, YWHAZ, ZFAS1, ZNF286B

Down-regulated or lower (241):
HNRNPH1, UBE2D4, MT-ND2, VKORC1, LOXL1, HACD3, MEG8, CD164, SPATA24, PLPP3, COL4A1, ABCA1, EGR1, GOT2, DDX39B, KTN1, IFITM2, FN1, CLPTM1, STXBP1, PAM, HOXA7, NORAD, RAB12, OR7E104P,
CTNNB1, HMGN2, WSB1, RAD21, TMEM47, MN1, MT2A, GNG10, EEF2, LRRC25, CD81, TEAD1, VPS52, NOTCH1, TOB1, NPIPA1, IFITM1, SLC35B2, CKAP4, IFIT1, IFITM3, SOX9, TRIM28, ENC1, A2M,
HEATR5A, DPM1, ISG15, SLC35F1, AFG3L2, MSANTD2, EEF1A1P9, EPHX1, DPYSL2, MAP1B, PABPN1, HLA-A, RPL36, F3, NBPF9, STAT1, COL4A2, FAT1, HSPA1A, KRT33A, FAXDC2, TM9SF2, CALR, PKD2, CNN3,
NCAN, GJA1, ITGA7, PARP1, CRIM1, MPV17L, MORF4L1, ITGB8, STARD3NL, SLIT2, PTPRZ1, SLC41A1, CFL1, MT-CO3, B2M, LOC728061, ATP1B1, KIF5B, STX17-AS1, HP1BP3, IGFBP7, MORF4L2, RGL2, KDELR1, FBXL3,
UHRF2, PCSK1N, COL11A1, HS3ST3A1, PLCD1, PCDH19, PTMA, PLD3, LY6H, LRRN3, QKI, LOC399491, MT1H, EEF1A2, LOC100506501, MARCKS, SET, PTN, IFI6, IGFBP2, LGALS3BP, MYL12A, MT1X, FKSG49, PKD1P1,
MORF4, LOC284219, ACTG1, TMEM205, SUCO, RPL30, GLG1, GMNN, STAG3L2, SOX11, CACNG6, BSG, ACTN1, AMOTL2, FTX, MALAT1, RAB1B, CD63, SPARC, RCN2, NEAT1, TMEM106B, MIR1244-3, IRS2, ANP32E,
CNEP1R1, LBR, LTBP1, PDCD10, CCDC62, EEF1A1, ZSWIM6, CPSF7, KPNA2, R3HDM4, ZNF767P, MT1HL1, KDM2B, MXI1, DCAF6, SDC3, ACTB, TMEM14C, CTBP1, MT1G, MT-ND4, APP, CDH2, GPM6B, MT-ND3,
TMEM184B, SSR4, NRIP1, ZNRF3, GPR75-ASB3, HLA-G, NNAT, ARF4, GGH, PTX3, PCDHGA11, MT-ATP6, COL1A2, RNASEK, LOC728825, SEMA6A, PPP1CB, C1QL1, P4HB, LOC100190986, DDR1, TUBA1A, TUBB4B, TMEM255A, PJA2,
MAN1C1, PRNP, HNRNPK, LINC00520, COL1A1, TNPO1, HDGFL1, FSTL1, RTN4, ATP5F1E, WLS, NOTCH2, SLC12A7, LOC100507625, CHKB, TWSG1, GTF2IP1, CCN1, RPLP0P6, FAM3C, NES, VCL, ABHD3, MARCKSL1, TOP2B,
MYADM, VCAM1, TUBB2B, LOC100510525, CDK2AP1, TMEM123, IFI44L, ADCY6, ITM2B, NIBAN1, LAPTM4A, SMS, SRRM1, EFNB2, FOLR1, RPN2
